# CPC013 HEPG2 6H-BRD-K50140147-10.0

Organism: Homo sapiens
Source: Enrichr library LINCS L1000 Chem Pert
Set type: genes differentially expressed after treatment with a drug or compound
Resource: https://clue.io/

Up-regulated or higher (99):
ABRAXAS2, ACO2, ADAMTSL3, ADCY2, AFF1, ANP32A, API5, APOE, APOO, ARG2, ARHGAP35, ARID3B, ARSD, ASMT, ATN1, ATP2A3, ATP5MJ, AURKB, BAHCC1, BCAN, BCAP29, BRD3OS, C5, CACNA1B, CALD1,
CALM3, CASP6, CBFA2T2, CCKBR, CCL25, CCND2, CCND3, CD180, CDC14A, CENPF, CERS4, CHTOP, CSH1, CUL4B, CYFIP1, CYP51A1, DAP, DDB2, DDX3X, DTNA, EDEM3, ELAC2, ERBB3, ERG, F8,
FBXW4, FLAD1, FN1, FNBP1, FRZB, GJB1, GK2, GOLGA1, GPC4, HAVCR1, HDC, HLA-C, ICAM1, IGHA1, IGLV6-57, ITGA2B, ITGB5, ITGB6, JPT2, KAT6A, KCNN1, LOX, LTBR, MARS1, NALF2,
NEU2, NPR2, NR0B1, NR0B2, NR2E3, NTRK2, OGFOD3, PDE4DIP, PLEKHH3, PLPBP, POU5F1P4, PTPRC, PVR, RAD50, REG1CP, SLC25A46, SLC27A3, SYP, TAF1A, TBC1D1, TCF21, THAP1, TP53BP1, YJU2B

Down-regulated or lower (53):
KAZN, ARNT2, CCR9, BAD, LINC01565, C6, GATD3, CEP85, COMT, GNG5, PIGB, COIL, PAF1, CD164, IL1B, FKBP14, CHST5, FAM149B1, EIF2B3, AMD1, COL4A3, ASAP3, ACVR1B, TRAM2, ATP6V1D,
PDPK1, AP3S2, ATP5PD, TARBP1, ARHGAP12, EPS8L2, C2, CARMIL1, RPS6KA1, ARHGAP25, OXSM, ALMS1, SLC5A6, BBS7, ATP2A3, CDKL3, CASP2, PPP2R3C, GUK1, CSGALNACT2, ALPK3, KCNK15, CHRNA4, CRYBB1, VPS28,
RAB5IF, BCLAF1, DDX17
